Gene set: BRD-K19687926_lapatinib_SKBR3_24_h_3.33_um
Species: Homo sapiens
Database: Harmonizome dataset LINCS L1000 CMAP Signatures of Differentially Expressed Genes for Small Molecules
Set type: small molecule perturbation
Association: gene-small molecule associations by differential expression of gene following small molecule perturbation
Measurement: gene expression by L1000 assay

Increased expression (62):
- 1060P11.3
- AGR2 (anterior gradient 2, protein disulphide isomerase family member)
- ANXA4 (annexin A4)
- ASMTL (acetylserotonin O-methyltransferase like)
- AUTS2 (activator of transcription and developmental regulator AUTS2)
- CAPN1 (calpain 1)
- CD55 (CD55 molecule (Cromer blood group))
- CD9 (CD9 molecule)
- CDKN1B (cyclin dependent kinase inhibitor 1B)
- CEACAM6 (CEA cell adhesion molecule 6)
- CFB (complement factor B)
- CLDN10 (claudin 10)
- CTNNA1 (catenin alpha 1)
- EIF2AK1 (eukaryotic translation initiation factor 2 alpha kinase 1)
- ELAPOR1 (endosome-lysosome associated apoptosis and autophagy regulator 1)
- ERBB3 (erb-b2 receptor tyrosine kinase 3)
- ERBB4 (erb-b2 receptor tyrosine kinase 4)
- EXPH5 (exophilin 5)
- HES1 (hes family bHLH transcription factor 1)
- HLA-DQA1 (major histocompatibility complex, class II, DQ alpha 1)
- HOXB6 (homeobox B6)
- JUP (junction plakoglobin)
- KAT6B (lysine acetyltransferase 6B)
- KRT18 (keratin 18)
- LAMA3 (laminin subunit alpha 3)
- LEFTY1 (left-right determination factor 1)
- MAP7 (microtubule associated protein 7)
- MTSS1 (MTSS I-BAR domain containing 1)
- MUC1 (mucin 1, cell surface associated)
- MUC16 (mucin 16, cell surface associated)
- MUC5B (mucin 5B, oligomeric mucus/gel-forming)
- MVP (major vault protein)
- MYB (MYB proto-oncogene, transcription factor)
- NEBL (nebulette)
- NFKB2 (nuclear factor kappa B subunit 2)
- PDCD4 (programmed cell death 4)
- PLXNB2 (plexin B2)
- PROM1 (prominin 1)
- RTN2 (reticulon 2)
- SCGB1D2 (secretoglobin family 1D member 2)
- SCGB2A1 (secretoglobin family 2A member 1)
- SCNN1A (sodium channel epithelial 1 subunit alpha)
- SDC4 (syndecan 4)
- SECISBP2L (SECIS binding protein 2 like)
- SELENBP1 (selenium binding protein 1)
- SEMA4C (semaphorin 4C)
- SERPINF1 (serpin family F member 1)
- SIGIRR (single Ig and TIR domain containing)
- SLC35E3 (solute carrier family 35 member E3)
- SORL1 (sortilin related receptor 1)
- SOX9 (SRY-box transcription factor 9)
- SPDEF (SAM pointed domain containing ETS transcription factor)
- SRRM2 (serine/arginine repetitive matrix 2)
- STC2 (stanniocalcin 2)
- TFF3 (trefoil factor 3)
- TMPRSS3 (transmembrane serine protease 3)
- TOX3 (TOX high mobility group box family member 3)
- TRIM2 (tripartite motif containing 2)
- UCP2 (uncoupling protein 2)
- VPS28 (VPS28 subunit of ESCRT-I)
- WFDC2 (WAP four-disulfide core domain 2)
- XBP1 (X-box binding protein 1)

Decreased expression (73):
- ACAT2 (acetyl-CoA acetyltransferase 2)
- AKR1B10 (aldo-keto reductase family 1 member B10)
- AMFR (autocrine motility factor receptor)
- ANP32E (acidic nuclear phosphoprotein 32 family member E)
- ASF1B (anti-silencing function 1B histone chaperone)
- ATAD2 (ATPase family AAA domain containing 2)
- BASP1 (brain abundant membrane attached signal protein 1)
- BIRC5 (baculoviral IAP repeat containing 5)
- CCNA2 (cyclin A2)
- CDC20 (cell division cycle 20)
- CDC25A (cell division cycle 25A)
- CDC42 (cell division cycle 42)
- CDC6 (cell division cycle 6)
- CDCA3 (cell division cycle associated 3)
- CDK1 (cyclin dependent kinase 1)
- CDKN3 (cyclin dependent kinase inhibitor 3)
- CEP55 (centrosomal protein 55)
- CKS1B (CDC28 protein kinase regulatory subunit 1B)
- CKS2 (CDC28 protein kinase regulatory subunit 2)
- CSTA (cystatin A)
- DKK1 (dickkopf Wnt signaling pathway inhibitor 1)
- DLGAP5 (DLG associated protein 5)
- DNAJC9 (DnaJ heat shock protein family (Hsp40) member C9)
- FABP5 (fatty acid binding protein 5)
- FAS (Fas cell surface death receptor)
- FGL2 (fibrinogen like 2)
- FKBP11 (FKBP prolyl isomerase 11)
- GABBR2 (gamma-aminobutyric acid type B receptor subunit 2)
- GLIPR1 (GLI pathogenesis related 1)
- GPX3 (glutathione peroxidase 3)
- HNRNPAB (heterogeneous nuclear ribonucleoprotein A/B)
- HOPX (HOP homeobox)
- ID1 (inhibitor of DNA binding 1)
- IL1RN (interleukin 1 receptor antagonist)
- INHBA (inhibin subunit beta A)
- ITGAE (integrin subunit alpha E)
- KIF20A (kinesin family member 20A)
- KRT13 (keratin 13)
- KRT15 (keratin 15)
- KRT17 (keratin 17)
- KRT5 (keratin 5)
- KRT6A (keratin 6A)
- LDLR (low density lipoprotein receptor)
- LMNB2 (lamin B2)
- LMO3 (LIM domain only 3)
- MALL (mal, T cell differentiation protein like)
- MELK (maternal embryonic leucine zipper kinase)
- MGP (matrix Gla protein)
- MSMO1 (methylsterol monooxygenase 1)
- MYBL2 (MYB proto-oncogene like 2)
- NDN (necdin, MAGE family member)
- NOP16 (NOP16 nucleolar protein)
- NTS (neurotensin)
- P2RX5 (purinergic receptor P2X 5)
- PCDH9 (protocadherin 9)
- PFKP (phosphofructokinase, platelet)
- PLK1 (polo like kinase 1)
- PPIC (peptidylprolyl isomerase C)
- PTGDS (prostaglandin D2 synthase)
- RFC2 (replication factor C subunit 2)
- RRM2 (ribonucleotide reductase regulatory subunit M2)
- SCD (stearoyl-CoA desaturase)
- SGK1 (serum/glucocorticoid regulated kinase 1)
- SLC7A1 (solute carrier family 7 member 1)
- SMC4 (structural maintenance of chromosomes 4)
- SPARCL1 (SPARC like 1)
- SRM (spermidine synthase)
- SRSF6 (serine and arginine rich splicing factor 6)
- TMEM97 (transmembrane protein 97)
- TRIB2 (tribbles pseudokinase 2)
- TUBA4A (tubulin alpha 4a)
- UBE2C (ubiquitin conjugating enzyme E2 C)
- UBE2S (ubiquitin conjugating enzyme E2 S)
